SMARCA4 (DataSet_03_301)
Homo sapiens, KnockTF

Method: differential expression after knockdown or knockout of a transcription factor or cofactor; direction is not given

Most changed genes, in the source's order (500):
KRTAP8-1, OR5L1, INSL4, GAL3ST3, DPY19L2, ADIG, TNFSF14, TLL1, GK5, MRC1, TAS2R8, DPPA2, GRID2, DRD2, LELP1, PRMT1, TARM1, CST1, IGLL5, TCP11, OR10P1, NPY, SLCO2B1, GPRIN3, LOC100130452,
ADCY5, CAPS, TAF7L, LPAR6, RASSF9, NCOA3, CACNG6, KCND2, OR5AC2, SUSD5, HRH4, ZNF506, ITGA1, LRIT3, F13A1, FLCN, CRYGA, PABPN1L, SNORD115-1, RNASE4, CXCL3, CTLA4, DTX4, ZNF841, PRAMEF20,
BMP2, COX18, MYT1, OR2K2, CCNT2, MNS1, ARL10, TPPP2, CWH43, LOC729603, ZNF599, OR2J2, KRTAP19-6, HBD, HAPLN1, ZNF10, KRTAP20-4, NMS, CRIPTO, PRSS50, HBB, NEO1, ATAD2B, PEG10, ARHGEF38,
GLYATL1, DHRS9, SNORD115-3, H2AB1, KCNJ16, CCT5, TRIM2, KPNA7, ST8SIA4, MAP6, ZNF556, IKZF1, SLC22A16, NPY1R, SPMAP2, LTBP1, DLL1, CDX4, GDPD4, TRIM63, SH2D6, ZNF616, CREBZF, SLC30A10, KIAA0408,
ATOH1, GATA4, CYP2C9, TCEAL7, RIPPLY1, SLC47A2, ZNF17, DEFB103A, SNORD114-3, AURKC, LYRM7, RAC1, ZNF597, ADGRG4, SLC4A7, RTL1, FILIP1, WHR1, ZNF304, SETD7, HCG4, NTN4, CYP26A1, C1orf146, POTEA,
CT45A1, ZAR1L, C19orf18, TCL6, FGF2, FAM163B, DOCK8-AS1, CPEB3, MEX3C, PABPC1L2B, CNTD1, PDGFRB, ZSCAN29, GPRASP1, PKHD1, RAB27B, FGF20, ZCCHC3, CNRIP1, CPO, CASP7, C9orf57, ANKRD50, LUZP4, IER3IP1,
CHGA, OXER1, DOCK4, NKX2-1, CTSE, SMOC1, BANF2, RNF14, ZNF184, GPR68, APCS, ZNF267, CRY1, ZNF337, ZNF721, CHST14, LILRB5, MAK, LRP1, ORM2, GRIK3, USP25, TNFSF4, EAF1, CCKAR,
LCOR, CYRIA, PDZK1, RAB5A, ABHD2, ZNF629, CASP1, COL4A6, BICD2, CPD, RP2, LPO, NR1H4, AQP7P1, HORMAD1, CXCL1, TRPC6, LMOD1, CPEB4, MAFB, PRR15L, CACHD1, SORCS1, ADGRG6, ASB5,
FOLR2, FGFBP3, MTMR8, GARIN3, NHLH2, KLF5, HLA-L, NDUFS2, TOMM22, STK17A, ATXN8OS, PLCL1, ALX4, SGCG, FARP2, LRRC4B, CXCL11, EP400, MIB1, LGSN, DSG4, IL1A, CELF4, OXCT2, ZDBF2,
CFAP144P1, IGDCC4, PCDH18, RNF32-DT, HOMER1, TEX101, TTC41P, PLPPR1, ZNF84, CEACAM7, CDH16, KRCC1, SHBG, FAM3D, PRKCQ, PCDH8, TCF24, CDK14, UBE3A, FGF5, SNAI2, STMN4, SLC23A2, NUFIP1, HMGCS1,
HCFC1, IYD, IFNB1, FFAR1, ABCC13, ZBED4, LOC100130987, STX3, SEC23A, GANAB, HSPB9, PXT1, ZSCAN5B, LATS2, BTBD17, ZNF354A, CHCT1, EPB41L5, MFHAS1, OR6N1, ZNF627, CBY3, TTPA, TEX14, CD163,
SLCO6A1, ERBIN, TTC33, KLHDC9, OR4K15, GNAI1, OR2H2, ELSPBP1, C3orf52, IFI16, ARHGAP18, BTBD16, FOXK1, ARF6, PSD3, GOLGA2, FOS, WBP4, IQCJ, C11orf91, MGAT4C, ZNF776, C1QTNF3, ERRFI1, PRKAA2,
CLEC10A, SNORD114-28, PDK4, RIN2, BICD1, MAGEF1, MORC3, OR2M7, FAM180A, PAN3, ITGB2, HEY1, LOC642929, DIP2B, CDO1, TAF4, DNAJB3P, ATP1B2, NDP, KRT17, C2orf15, CHRDL2, GLDC, SNORD103A, SRF,
HPSE2, OR2A20P, ODAM, SLAIN2, KCTD4, FAM114A2, OSBPL11, TERF2IP, IRX2-DT, CRISPLD1, SLC30A8, FAM138E, LTBP2, TMEM26, ANKRA2, INE1, FAM3C, KLF10, SH2D1B, TMC7, RND1, GPBP1L1, C20orf203, LANCL1, MIR221,
USP51, TBX2, MPZ, DLX1, SPATA18, RBM15B, USO1, CYP4F22, LOC728752, ADH1A, TSC22D2, TP53BP2, DCUN1D4, ZC3H7A, SNX4, PIGW, SLC16A4, OAS2, ST8SIA5, CRISP2, PRMT6, AANAT, EREG, BTBD10, TUFT1,
NUDT15, ROBO1, PTHLH, HABP4, OR6K2, SNORD61, NIPAL2, HBM, B3GNT2, TPRXL, HAUS3, ZNF654, KRTAP5-8, FAM50B, CNGA3, ARRDC3, LOC100128288, OR4N4, UAP1, ZNF736, JRKL, DPH3P1, PCDHGB8P, AMIGO1, PARP15,
THAP12, MRFAP1, GLCCI1, TMEM67, MYO15A, CSF3, CTRC, IFNA22P, GRHL1, NUP62CL, DOCK1, ZNF700, DNAJB9, ZNF595, SOX9, FERMT3, SEC62, KDM6B, RIMS4, EYA1, OR4K1, GCM2, ZBTB12, EGR4, MAPK6,
DORIP1, SH3GL3, SHOC2, RASD1, CD300LB, ZNF664, CRACD, PCDHGC5, UBE2N, ZNF121, SH2B1, RNF103, EML2, FNBP1, ZBTB41, ITGAM, GOLGA6C, LOC646214, FERD3L, ZNF510, DNAH17, PAGE4, PRKY, RCBTB2, UBD,
FBXO22, BRS3, PLEKHG1, CLEC2L, SPAST, TMEM33, TSSK4, KLKB1, PWWP2A, IHH, LIM2, RAP2A, LOC100128398, ZNF236, CCR4, XPC, LPCAT1, TMEM176A, PRPF38B, IGFL1, OAT, ZNF586, DEFB115, CCDC9, ADH1C,
C1S, TEC, ACAP1, ZNF460, LOC153910, ASAP2, PRND, IKZF3, FMO1, MSRB3, BNIP5, DENND5A, POFUT2, ZC3H12B, RCHY1, ACSM1, UBA6, IFNE, KIF1A, ZNF227, TRIM29, RHO, SEMA3G, ACKR5, NPFFR1
